Organism: Homo sapiens
Source: Enrichr library LINCS L1000 Chem Pert
Set type: genes differentially expressed after treatment with a drug or compound
Resource: https://clue.io/

Up-regulated or higher (74):
C6orf62, NREP, COL4A3, ATP13A1, CLIP1, NQO2, OAT, BATF, PTK2B, RELB, ZWILCH, BAZ2A, GAPDH, PRPSAP2, ZNF10, IL16, RAD50, IFT81, SLC29A1, IGHM, CEP104, PPP1R14B, HUS1, FOXC2, SLC27A3,
NSMAF, ZXDC, NUDT21, KCNQ2, HSP90B1, ZNF586, YME1L1, P2RX5, PHGDH, RASGRP2, HOMER2, TBC1D1, ATP2B2, ARID4A, APOOL, FKBP1A, HSPG2, IL27RA, TM4SF1, IFNA14, SUV39H1, A4GALT, PPFIBP1, MTMR7, KAZN,
PPAN, ITGA2, BAG3, NR4A2, LOC100507009, PCLAF, CYLD, NEU2, CA3, PTPRC, ASRGL1, HUNK, BSPRY, PODNL1, WASHC4, LOX, RARB, KIF17, ADRA1A, IGFBP1, NRXN2, ZXDB, DICER1, PTMA

Down-regulated or lower (122):
ABCC5 ABCC6 ABCC8 ABCD3 ACO2 ACVR1 ACVRL1 AK2 ALDH6A1 AMBN AMDHD2 AP1M2 AP2S1 AP3D1 APPBP2 ARHGAP25 ARHGAP35 ARL4D ASB8 ASGR1 ATF4 ATG12 ATP6V0E1 ATP6V0E2 ATXN3L
BCAT2 BCR BICD1 BLNK BLOC1S1 BNC2 BRCA2 C1orf54 CARD10 CBLL1 CCR2 CDC42BPA CDC42EP4 CEACAM1 CELF2 CHIC2 CHN2 CIB2 CNOT4 CNTLN COL19A1 COL9A2 COPB2 CPEB3 CREB1
CREBBP CREBZF CREM CTSH DCAF8 DDX17 DDX3X DHRS2 DLAT DNAH17 DNAJC2 DNAJC4 DRAM1 DSCR4 DUSP1 EGFR ELAVL1 ERGIC3 FDFT1 FEV FH FLOT1 FRZB GABRP GHITM
GNG11 GRM1 H3C8 HDLBP HEATR1 HEG1 HESX1 HSD17B12 HSP90AA1 KIF14 KIF20A KXD1 L1CAM LPAR2 MAPKAPK2 MTERF3 NTRK2 PLSCR3 PPP1R17 PRB1 PRDX6 PRKAR1B PSMD2 PTPN6 PUM2
RAB3GAP1 RABGAP1 RAC2 RAI14 RFX5 RUVBL1 SFN SMYD3 SNHG20 SORBS3 SOX4 STAT3 STK38 SYNE2 TANC2 TFAP2A TPI1 TRMT5 TUBB6 USP14 YJU2 ZNF232

Gene set: CPC006 HCC15 6H-curcumin-48.0
